# BRD-K05396879_15-delta prostaglandin J2_HCC515_6.0_h_10.0_um

Organism: Homo sapiens
Source: Harmonizome dataset LINCS L1000 CMAP Signatures of Differentially Expressed Genes for Small Molecules
Set type: small molecule perturbation
Association: gene-small molecule associations by differential expression of gene following small molecule perturbation
Measurement: gene expression by L1000 assay

Increased expression (43):
STEAP1, CBR3, GPX2, HSPA2, PLA2G2A, AQP3, HSPA6, PMP22, CBR1, PDGFRA, CHIC2, EPHX1, 1060P11.3, C1S, UGDH, AKR1C2, HSPH1, ME1, KYNU, HSPA1A, S100P, BID, BASP1, BAG3, HSPA8,
DNAJB1, MT1X, FTH1, CLIC4, MAP7, CSRP1, TBC1D31, TXNRD1, AKR1C1, C1R, GCLC, HMOX1, TMEM176B, DCN, TCFL5, GCLM, EIF5A, CD163

Decreased expression (20):
MECOM, ASPH, CALB1, ALDOA, SLAMF7, SPINK1, ARMCX2, CCND1, PRG2, ERAP2, HES1, PEG10, DCK, ANXA4, ADIPOQ, INHBA, LTBP1, CD24, GPRC5B, CADM1
